Gene list: LJP009 PC3 24H-KIN001-242-10
Species: Homo sapiens
Database: Enrichr library LINCS L1000 Chem Pert
Set type: genes differentially expressed after treatment with a drug or compound
Resource: https://clue.io/

Up-regulated or higher (37):
CD24 CDH1 CHGA CHGB COQ8A DEPTOR DNAJC12 EBP FABP5 GATA6 GJA1 HPGD INHBB JAG1 KCNK3 KLF10 KRT19 LDLR LMNA MICAL2 MRPS16 MTSS1 NCALD NEDD9 NTS
NXN PTP4A1 RGCC RNASE1 SDC4 SNAP25 SYT1 TCN1 TFAP2A TNNT1 WDR7 ZFP36L2

Down-regulated or lower (39):
ABAT, ADA, BACE2, CYP27A1, DNTT, DPP4, EDNRB, FAXDC2, FHL1, GATM, GPNMB, HBB, HMGCS2, HSD11B1, HSPA8, IFI30, JCHAIN, KLK2, LCN2, LIMCH1, LTF, MAGEA12, MAGEA6, MME, NLGN4X,
OLFM4, OPHN1, RARRES1, REG3A, RPL38, SALL1, SLC4A4, SORD, SPARC, TARP, TNFAIP2, TNFRSF11B, WNT5A, ZBTB18
